Organism: Homo sapiens
Source: Enrichr library LINCS L1000 Chem Pert
Set type: genes differentially expressed after treatment with a drug or compound
Resource: https://clue.io/

Up-regulated or higher (152):
DCTD, BTN3A3, RPL28, ADCYAP1, IDS, CD8B, RRN3P1, BCL10, MRPL11, RPL23AP32, MIS18A, ARPC4, UTP14A, EED, CCDC6, TRAM2, ITGA2B, MAP3K3, ZNF16, ZNF821, CELP, CNTNAP2, NRXN3, RPIA, APOO,
ACSF2, CTBP1, PRDM2, ARHGAP35, SNX13, NR4A2, ZNF512B, RPL29, AP1S1, PRAMEF11, AP2S1, PTPRF, ESS2, CERS4, ARHGAP33, ERAP1, P2RX2, DDX28, DDX18, MAP2K5, DPM2, SERPINA6, DPEP1, PPP2R3B, DLX2,
ZNF83, NPAS2, ITSN1, TCF12, HNF4G, LMX1B, SUB1, SERPINB2, BAHCC1, OSGIN1, NRP1, PLXNB2, ZNF91, CD44, PSMA2, CCDC59, RBMS1, CSNK1A1, ARG2, PRCP, BCKDK, XPO7, GOLGB1, GK2, EVL,
ARRB2, L1CAM, FRY, KCNS3, EN1, MPIG6B, CXCL13, EGF, ADAM22, NPAS1, NARS2, AQP1, NABP1, CMC2, HFE, ANKRD10, ZNF492, FAM234B, GJD2, IER3IP1, TCP10L3, SULT1E1, DTNA, HGD, CNOT8,
CASP10, KLHL26, PTGES, OTOF, RAD51C, MBNL1, MLNR, ZNF174, ANXA4, ITM2B, HAVCR1, ZNF407, ARHGAP28, BCL6, PTMA, ROBO3, ANKRD40, ELAC2, PPIL2, H2AX, LSM14A, TGFB2, BRCC3, ATXN10, HIGD1B,
LMCD1, CFH, USP29, MARS1, RAD50, SYK, CLN5, LOX, CH25H, PRKAG2, CYP46A1, CDK17, PCSK2, GLUD1, OR10J1, PSORS1C2, MYOZ2, PWP1, KCNQ2, HIGD2A, C11orf71, ANKRD17, ZWINT, PRDM4, ERBB3,
CEP104, MAP4

Down-regulated or lower (185):
CENPC, DKK3, ASGR2, RRP8, UTP25, GRN, DCUN1D4, CASQ2, AKAP10, SNCA, NOSIP, GALR3, HESX1, TP53BP1, GUSBP11, XPNPEP3, KDELR2, CTSS, CREB1, CPNE6, PLSCR1, CBLL1, ARHGAP11A, PMM2, RBM15B,
BCLAF1, CD28, DIAPH2-AS1, CEP135, PSMC6, HMGCS1, ATRX, FAS, ACKR1, BUB1, CLEC4M, CCL5, SNHG20, CRBN, IL1A, CDK9, ADGRB3, CHD3, DYNC2LI1, GBE1, TMED10, EFNA4, PLS1, CSNK2A1, SKIC2,
BLNK, ADO, CEACAM5, EVA1B, TWF2, ARHGAP33, CYP4B1, CHRNE, DOCK6, AP3S2, DTNB, CCDC144A, IL6, DOCK9, TMEM109, IL27RA, MYO10, MUC1, ABHD6, AFM, FXR2, DEK, ATF6, FOXJ1, GYPA,
C6, H2BC8, JUN, DNAJC22, CADM4, EYA2, DCAF7, NUP133, CRY1, CCZ1, DAXX, AICDA, NOLC1, BLOC1S1, CLTB, ASF1A, EML3, RSU1, STX4, ABCA2, PAPPA2, VCL, FGFR1, ACAT1, MAPKAPK2,
CDK13, DRD1, GEMIN7, AUP1, JMJD6, CROCC, LYRM1, HNRNPH2, GPR65, CD7, PIK3R4, ELF4, BGN, SUGCT, GABPB1-IT1, CTAG2, BNC2, OXCT1, CYP2W1, APOC4, CACNB2, ARNT2, DBP, MNAT1, PRR5,
GNG11, CCKAR, CTNNA1, BNIP3L, DCAF6, IFT74, FBXL18, ARPP19, GET1, RECK, CEACAM6, GFI1, CCT8L2, HEBP1, DPH5, CLASP2, DECR1, ID4, KIF14, BBLN, CYLD, GZMK, FASTKD2, DCK, PTGES,
AKT3, CEP97, ANGPT1, ABCG1, UFM1, GJA8, COL8A1, CALM3, PECR, PRDX6, KIT, AJAP1, TRIM2, RNH1, HBB, CRK, SLF2, RADX, STXBP2, FBP2, RAI14, ZDHHC6, CCHCR1, DSP, SLC25A14,
HAND2, PIK3C2B, ELK4, SLC75A1, GLCE, ATP7A, BLVRA, CALHM2, CSPG4, RETREG2

Gene list: CPC004 HA1E 24H-digitoxin-10.0
